Gene list: LJP005 HS578T 24H-GSK-690693-0.37
Species: Homo sapiens
Database: Enrichr library LINCS L1000 Chem Pert
Set type: genes differentially expressed after treatment with a drug or compound
Resource: https://clue.io/

Up-regulated or higher (61):
- ACTA2 (actin alpha 2, smooth muscle)
- ADA (adenosine deaminase)
- ADH1B (alcohol dehydrogenase 1B (class I), beta polypeptide)
- AMIGO2 (adhesion molecule with Ig like domain 2)
- CAMP (cathelicidin antimicrobial peptide)
- CCN2 (cellular communication network factor 2)
- CDK6 (cyclin dependent kinase 6)
- CFD (complement factor D)
- COL10A1 (collagen type X alpha 1 chain)
- COL11A1 (collagen type XI alpha 1 chain)
- CRIM1 (cysteine rich transmembrane BMP regulator 1)
- CTSK (cathepsin K)
- DCN (decorin)
- DKK3 (dickkopf Wnt signaling pathway inhibitor 3)
- DRAM1 (DNA damage regulated autophagy modulator 1)
- EFEMP1 (EGF-like fibulin extracellular matrix protein 1)
- EPCAM (epithelial cell adhesion molecule)
- EPHA3 (EPH receptor A3)
- ERBB4 (erb-b2 receptor tyrosine kinase 4)
- ETV1 (ETS variant transcription factor 1)
- F13A1 (coagulation factor XIII A chain)
- FAS (Fas cell surface death receptor)
- FBLN1 (fibulin 1)
- FN1 (fibronectin 1)
- FOXC1 (forkhead box C1)
- GATA3 (GATA binding protein 3)
- GLS (glutaminase)
- GPNMB (glycoprotein nmb)
- HGF (hepatocyte growth factor)
- HOPX (HOP homeobox)
- HS3ST2 (heparan sulfate-glucosamine 3-sulfotransferase 2)
- ITGBL1 (integrin subunit beta like 1)
- KRT19 (keratin 19)
- LTBP2 (latent transforming growth factor beta binding protein 2)
- LUM (lumican)
- LXN (latexin)
- MAN1A1 (mannosidase alpha class 1A member 1)
- MICB (MHC class I polypeptide-related sequence B)
- MMP9 (matrix metallopeptidase 9)
- MYH11 (myosin heavy chain 11)
- MYO6 (myosin VI)
- PALLD (palladin, cytoskeletal associated protein)
- PDGFRA (platelet derived growth factor receptor alpha)
- PRKAR2B (protein kinase cAMP-dependent type II regulatory subunit beta)
- PTGDS (prostaglandin D2 synthase)
- PTGIS (prostaglandin I2 synthase)
- RHOB (ras homolog family member B)
- SCUBE2 (signal peptide, CUB domain and EGF like domain containing 2)
- SEMA3C (semaphorin 3C)
- SH3YL1 (SH3 and SYLF domain containing 1)
- SORBS1 (sorbin and SH3 domain containing 1)
- SORL1 (sortilin related receptor 1)
- SOX4 (SRY-box transcription factor 4)
- SPINT2 (serine peptidase inhibitor, Kunitz type 2)
- ST6GALNAC5 (ST6 N-acetylgalactosaminide alpha-2,6-sialyltransferase 5)
- STC2 (stanniocalcin 2)
- SULF1 (sulfatase 1)
- TFF1 (trefoil factor 1)
- THBS2 (thrombospondin 2)
- TMEM100 (transmembrane protein 100)
- TRPS1 (transcriptional repressor GATA binding 1)

Down-regulated or lower (27):
- FOXM1 (forkhead box M1)
- SAR1A (secretion associated Ras related GTPase 1A)
- SLPI (secretory leukocyte peptidase inhibitor)
- KLK11 (kallikrein related peptidase 11)
- AKR1B10 (aldo-keto reductase family 1 member B10)
- DLK1 (delta like non-canonical Notch ligand 1)
- S100A7 (S100 calcium binding protein A7)
- UCP2 (uncoupling protein 2)
- EMX2 (empty spiracles homeobox 2)
- TNFAIP3 (TNF alpha induced protein 3)
- TCF4 (transcription factor 4)
- PLAGL1 (PLAG1 like zinc finger 1)
- PI3 (peptidase inhibitor 3)
- MCM5 (minichromosome maintenance complex component 5)
- KRT81 (keratin 81)
- FGG (fibrinogen gamma chain)
- FGFR3 (fibroblast growth factor receptor 3)
- SNRPB (small nuclear ribonucleoprotein polypeptides B and B1)
- SOX11 (SRY-box transcription factor 11)
- TUBA4A (tubulin alpha 4a)
- CMAS (cytidine monophosphate N-acetylneuraminic acid synthetase)
- VEGFA (vascular endothelial growth factor A)
- ANPEP (alanyl aminopeptidase, membrane)
- RECQL (RecQ like helicase)
- SUPV3L1 (Suv3 like RNA helicase)
- GOLT1B (golgi transport 1B)
- UBE2S (ubiquitin conjugating enzyme E2 S)
